BRD-K81897236
Homo sapiens, Harmonizome dataset LINCS L1000 CMAP Chemical Perturbation Consensus Signatures

Set type: small molecule perturbation
Association: gene-small molecule associations by differential expression of gene following small molecule perturbation
Measurement: gene expression by L1000 assay

Increased expression (42):
- SYNGR3 (synaptogyrin 3)
- ZMYM2 (zinc finger MYM-type containing 2)
- PTBP2 (polypyrimidine tract binding protein 2)
- RPS4Y1 (ribosomal protein S4 Y-linked 1)
- CHRNG (cholinergic receptor nicotinic gamma subunit)
- KIF1A (kinesin family member 1A)
- GLUD1 (glutamate dehydrogenase 1)
- ENO1 (enolase 1)
- OBP2A (odorant binding protein 2A)
- ADAMTS12 (ADAM metallopeptidase with thrombospondin type 1 motif 12)
- TRIM62 (tripartite motif containing 62)
- MYDGF (myeloid derived growth factor)
- NOS1AP (nitric oxide synthase 1 adaptor protein)
- SCGB2A2 (secretoglobin family 2A member 2)
- KIR2DS4 (killer cell immunoglobulin like receptor, two Ig domains and short cytoplasmic tail 4 (gene/pseudogene))
- SLC9A5 (solute carrier family 9 member A5)
- RRP12 (ribosomal RNA processing 12 homolog)
- ONECUT1 (one cut homeobox 1)
- MMP16 (matrix metallopeptidase 16)
- UGT2B15 (UDP glucuronosyltransferase family 2 member B15)
- IGHMBP2 (immunoglobulin mu DNA binding protein 2)
- PHKG2 (phosphorylase kinase catalytic subunit gamma 2)
- NFATC4 (nuclear factor of activated T cells 4)
- HTR2A (5-hydroxytryptamine receptor 2A)
- RHEBP1 (RHEB pseudogene 1)
- PLSCR3 (phospholipid scramblase 3)
- EBNA1BP2 (EBNA1 binding protein 2)
- CHRM4 (cholinergic receptor muscarinic 4)
- MT1X (metallothionein 1X)
- TMEM53 (transmembrane protein 53)
- DENND6B (DENN domain containing 6B)
- MAML3 (mastermind like transcriptional coactivator 3)
- GCGR (glucagon receptor)
- CLEC1B (C-type lectin domain family 1 member B)
- SCN2B (sodium voltage-gated channel beta subunit 2)
- GET1 (guided entry of tail-anchored proteins factor 1)
- SLC20A1 (solute carrier family 20 member 1)
- SHBG (sex hormone binding globulin)
- GNG3 (G protein subunit gamma 3)
- PITX3 (paired like homeodomain 3)
- NXPH4 (neurexophilin 4)
- RPS29 (ribosomal protein S29)

Decreased expression (23):
ZDHHC6, DVL3, MN1, VPS28, FXR1, STAT5B, PREB, DFFB, CHERP, PYGL, INVS, TRAPPC12, ZNF106, MATCAP2, ZSCAN5A, IFT81, GABRA6, EDF1, TDRD7, NDUFB4, MTUS1, FRK, MBD5
